Gene set: GSE113005 0 V 1 SORAFENIB HUMAN
Species: Homo sapiens
Database: Enrichr library RummaGEO DrugPerturbations 2025
Study: GSE113005
Set type: genes differentially expressed after treatment with a drug or compound
Resource: https://rummageo.com/

Up-regulated or higher (1031):
A1CF, A2M, AASS, ABCA7, ABCC2, ABCC3, ABCC6, ABCD3, ABHD2, ABHD3, ABHD4, ACAA1, ACAD10, ACAD11, ACADSB, ACBD4, ACBD5, ACD, ACO2, ACOT12, ACOX1, ACP5, ACSF2, ACSL5, ACSS2,
ACTMAP, ACY1, ACYP2, ADAM33, ADD1, ADD3, ADGRG5, ADH6, ADHFE1, ADI1, AFDN, AFF1, AFM, AFMID, AGBL2, AGFG2, AGPAT3, AGR2, AGXT2, AHCYL2, AHI1, AHNAK, AIG1, AK4, AK9,
AKAP1, AKAP9, AKR1A1, AKR1B10, AKR1C1, AKR1C2, AKR1C3, ALAD, ALDH1A1, ALDH3A2, ALDH3B1, ALDH5A1, ALDH6A1, ALDH7A1, ALPG, ALS2, AMACR, AMBP, AMDHD1, AMOTL1, ANAPC16, ANAPC4, ANG, ANGPTL3, ANKRA2,
ANKRD13A, ANKRD29, ANKRD36, ANKS1B, ANPEP, ANXA4, ANXA9, AP1G2, APBB1IP, APLP2, APOA1, APOA4, APOC1, APOC3, APOM, APPL2, AQP3, AQP7, ARCN1, ARG2, ARHGAP18, ARHGAP27, ARHGEF39, ARID4A, ARL2BP,
ARL6IP1, ARRB1, ASH1L, ASPM, ASXL1, ATF6B, ATF7IP, ATOSA, ATOX1, ATP1A4, ATP5IF1, ATP6AP1, ATP6V0A1, ATP6V1F, AURKA, AVIL, AVPI1, AVPR1A, B3GNT7, B4GAT1, BAAT, BAZ2A, BBS1, BBS12, BCAS3,
BCKDHB, BCL2L11, BCL6, BDH2, BIRC6, BKGD, BLOC1S1, BLTP1, BMF, BPTF, BRAF, BRD8, BTG1, BTG2, C11orf86, C1D, C1orf115, C1orf116, C2CD5, C2orf72, C2orf81, C4orf33, C6orf89, CA2, CA5B,
CABLES1, CABYR, CACNA1G, CALCOCO1, CALM3, CARD8, CARHSP1, CBFA2T2, CBX5, CCDC34, CCDC69, CCNB1, CCNB2, CCNDBP1, CCNG1, CCNJL, CD72, CD99L2, CDC20, CDC42BPG, CDC42EP4, CDH17, CDX2, CEBPA, CENPF,
CEP126, CEP70, CERS2, CFAP44, CFAP73, CFAP91, CGN, CHD6, CHDH, CHMP1B, CHMP2A, CHORDC1, CHPF2, CIDEB, CIDEC, CKAP2, CLCN5, CLDN19, CLDN2, CLDN7, CLIP3, CLK4, CLSTN3, CLTCL1, CMYA5,
CNNM2, CNPY4, CNTN1, CNTNAP4, CNTRL, COBLL1, COG4, COG6, COL4A3, COL4A4, COL4A5, COL4A6, COL7A1, COLEC12, COPB1, COPB2, COPG1, COQ10A, CORO2A, CPE, CPM, CPPED1, CPT1A, CRAT, CREB3L2,
CREB3L3, CRELD1, CRTC1, CRY2, CRYL1, CSGALNACT1, CTDSP2, CTNND1, CTSA, CTSB, CTSK, CUL7, CX3CL1, CXCL10, CYB5R3, CYP1A1, CYP27A1, CYP3A5, DAPK1, DAZAP2, DCAF11, DCAF5, DCAF6, DCHS2, DCT,
DDX17, DECR1, DENND3, DENND5B, DEPDC7, DGAT1, DHCR24, DHRS1, DHTKD1, DIO2, DKK1, DMAP1, DMD, DMXL1, DNAH1, DNAJC4, DNASE1, DNMBP, DOCK5, DOK4, DOP1A, DPYSL3, DSPP, DUOX2, DUSP13A,
DUSP4, DUSP9, DYNLRB1, DZIP3, ECH1, ECHDC2, ECI2, ECM2, EEF1A1, EFCAB12, EFCAB14, EGF, EGFL7, EHBP1, EHHADH, EIF2AK1, EIF4A2, EMID1, EML6, ENPEP, EPB41L1, EPB41L4B, EPS8L2, EPS8L3, ERBB3,
ERCC1, ERCC5, ERICH5, ERLN, ERMAP, ERV3-1, ESPN, ETFDH, EXOC3L4, EXOC7, EZH1, F2R, F2RL1, F5, FABP1, FABP3, FAM110A, FAM114A1, FAM149B1, FAM168A, FAT1, FAT4, FAXDC2, FBF1, FBXO21,
FBXW2, FBXW7, FCGRT, FGA, FGB, FGFR3, FGG, FIG4, FKBP7, FLRT2, FMO5, FOXA3, FOXN1, FOXP1, FOXP2, FRY, FST, FTL, FUCA1, FZD4, FZR1, G6PC1, GABARAPL1, GABARAPL2, GABRE,
GABRR1, GALM, GALNT11, GALT, GAMT, GANAB, GBA1, GBP2, GC, GCLC, GGT1, GIPR, GLB1, GLDN, GLG1, GLMP, GLUL, GLYAT, GLYCTK, GLYR1, GMPR2, GNG11, GNPAT, GOLGA2, GOLGA8A,
GOLGA8B, GOLGB1, GOLIM4, GPC3, GPER1, GPR157, GPX3, GPX4, GRAMD1B, GRK5, GRM7, GRN, GSDMB, GSDME, GSN, GSTA1, GSTA2, GSTA4, GSTK1, GSTM2, GSTM3, GSTM4, GTF2I, GYG2, H1-2,
H2AC19, H2AC6, H2BC11, H2BC12, H2BC21, H2BC4, H2BC5, H3C7, H4C15, H6PD, HAAO, HADHA, HADHB, HAL, HCFC2, HDAC1, HDAC6, HDHD3, HDLBP, HEATR5A, HEATR5B, HECTD4, HEXIM1, HGD, HGSNAT,
HIPK2, HLA-A, HMGB3, HMGCL, HMGCS2, HMMR, HNF1A, HNF1B, HNMT, HOXA5, HOXC10, HP1BP3, HPGD, HPN, HS6ST1, HSD17B14, HSD17B2, HSD17B4, HTATIP2, ID2, IDH1, IDI1, IDNK, IFT122, IFT52,
IGBP1, IHH, IL10RB, IL17RB, IL22RA1, IL6R, ILRUN, ING4, INKA2, IP6K2, IQCJ-SCHIP1, IQCN, IQSEC1, IRAG2, IST1, ITGA10, ITGA7, ITGAL, ITM2B, ITPK1, JADE1, JAKMIP2, JAML, JUP, KANK1,
KANSL1L, KAT2B, KAZALD1, KCNMB3, KCNN4, KCTD21, KCTD3, KDELR2, KDM2A, KHNYN, KIAA0319L, KIAA1191, KIF12, KIF16B, KIF20A, KIF20B, KIF2C, KIF3B, KIF3C, KIF4A, KIF5A, KIFAP3, KLB, KLC4, KLHDC2,
KLHL13, KLRK1, KNG1, KPNA2, KRABD2, KSR1, LAMA4, LANCL1, LCN10, LDLRAD1, LEPROT, LETMD1, LGALS12, LGALS3, LGR4, LGR5, LGSN, LHPP, LIPC, LLGL2, LMNB2, LMO7, LNX2, LOC102724428, LRCH4,
LRRC1, LRRC51, LTA4H, LTAP1, MAGED2, MAGI3, MAN2B1, MAN2B2, MAOB, MAPK3, MAPRE2, MARF1, MASP1, MAVS, MBNL3, MBTPS1, MECOM, MED13L, MED19, MED23, MED29, MEGF10, MEGF6, MEGF9, MGST2,
MIA3, MICU1, MIEN1, MIMS2, MINDY1, MISP, MKNK1, MLXIPL, MMUT, MOGAT3, MON2, MOV10, MPC2, MPPE1, MRPS14, MTARC2, MTHFR, MTM1, MTMR10, MTMR11, MUC13, MUC15, MXD4, MYL6B, MYLK3,
MYLK4, MYO18A, MYO1A, MYO1E, MYORG, N4BP2L1, NAA80, NAPEPLD, NBEA, NBPF10, NBPF11, NBPF12, NBPF14, NBR1, NDRG1, NDRG2, NDRG3, NDUFA2, NDUFAF3, NECTIN1, NEDD4L, NEK2, NELFE, NEU4, NFAT5,
NHERF1, NHERF4, NID2, NIPAL3, NIPBL, NIPSNAP1, NIPSNAP3A, NIT1, NLRP4, NMNAT1, NMRK1, NODAL, NOL4L, NPC2, NPHP3, NPNT, NQO1, NR2F2, NR3C1, NR4A2, NR4A3, NR5A2, NRBP2, NUB1, NUMA1,
NXF1, OAT, OCEL1, ONECUT1, OPTN, OR51D1, OS9, OSBP, OSBPL2, OXA1L, P2RX4, PAH, PALLD, PALM, PAPLN, PAPSS1, PARM1, PARP4, PBLD, PBX1, PBX2, PBXIP1, PCDH17, PCTP, PCYOX1,
PCYT1B, PDCD4, PDE4DIP, PDE7B, PDGFRB, PDGFRL, PDK4, PDXDC1, PDZK1, PEBP1, PEDS1, PEG10, PEX11B, PEX19, PGF, PGPEP1, PHAF1, PHF10, PHF3, PHLDB1, PHLPP1, PHYHIPL, PHYKPL, PIAS1, PIEZO2,
PIK3IP1, PIK3R3, PILRB, PINK1, PIP4K2C, PJA2, PLA2G12B, PLA2G7, PLAAT3, PLAAT4, PLAAT5, PLCD1, PLCD3, PLCXD3, PLEKHA2, PLEKHG6, PLLP, PLPP1, PLXNC1, PM20D1, PMM1, PNISR, POLR2J3, POLR3GL, PON1,
PON3, PPARA, PPARGC1A, PPCS, PPP1R10, PPP1R21, PPP2R5D, PPP6R2, PRAF2, PRAP1, PRDX1, PRKAB2, PRKAR1A, PRKCD, PRMT2, PROC, PRPF38B, PRPSAP1, PRUNE1, PSMA7, PTGES, PTGES2, PTGIS, PTGR1, PTP4A1,
PTPRH, PTPRM, PTTG1, PXDC1, PXMP4, PZP, QARS1, QPRT, RAB13, RAB17, RAB26, RAB37, RAB5B, RAMP1, RANBP9, RAPH1, RARB, RASA4, RASA4B, RASL11A, RASSF4, RBBP6, RBKS, RBL2, RBM47,
RBM4B, RBM5, RBM6, RBP4, RCN3, REEP6, RESF1, RETREG1, RFX5, RGN, RGS5, RHBG, RHOU, RNASE4, RNF123, RNF138, RNF141, RNF186, RNF19A, RNF213, RNF43, RPLP0, RPS6KA3, RSPH3, RSPO3,
RSRP1, RUFY1, SAR1B, SAT2, SATB1, SCARA5, SCTR, SDCBP2, SEC13, SEC24A, SEC24C, SEC24D, SEC31A, SEC31B, SECISBP2L, SELENBP1, SELENOP, SEMA3A, SEMA3B, SEMA3D, SEMA4G, SEMA6A, SEMA6C, SEMA7A, SEPHS2,
SERINC5, SERPINA5, SERPINA7, SERPIND1, SERPINF2, SESN3, SESTD1, SF3B1, SFTPA2, SFXN5, SGK3, SH3RF2, SIAH3, SIDT2, SIK2, SIRT2, SKAP2, SKIC3, SLC16A4, SLC17A5, SLC1A2, SLC22A23, SLC23A1, SLC25A20, SLC25A23,
SLC25A30, SLC25A42, SLC25A44, SLC26A1, SLC29A4, SLC35B3, SLC35D1, SLC35D2, SLC35E2B, SLC36A2, SLC38A1, SLC38A11, SLC39A14, SLC39A5, SLC40A1, SLC44A1, SLC47A1, SLC5A12, SLC6A4, SLC7A2, SLCO1A2, SLCO2B1, SLCO4C1, SMAGP, SMARCA1,
SMARCC2, SMIM14, SMLR1, SMPDL3A, SNRNP35, SNX1, SORBS1, SORBS2, SORD, SOS1, SOX6, SP8, SPAG5, SPATA20, SPATS2L, SPG7, SPINT1, SPOCK2, SPTLC3, SPTSSB, SRCAP, SRRM2, SRSF5, SSH3, SSTR1,
ST3GAL5, ST6GALNAC6, STAG3, STAP2, STARD10, STAT2, STAT6, STK31, STK38, STON1, STX16, SULT1C4, SULT1E1, SULT2A1, SUMF2, SUOX, SYNE1, SYNRG, SYT1, SYTL5, TAB3, TACC3, TBC1D2, TBC1D3L, TBC1D8,
TBCK, TBL1X, TBX3, TCEA3, TCN2, TCP11L1, TCP11L2, TCTN3, TDRD7, TENM1, TEP1, TESC, TESK2, TF, TGFBR2, THRAP3, THRB, TIPARP, TIPE1, TJP3, TLCD2, TLE4, TM4SF1, TM4SF4, TM7SF2,
TMBIM6, TMCC3, TMEM120A, TMEM123, TMEM140, TMEM141, TMEM143, TMEM150A, TMEM191B, TMEM219, TMEM242, TMEM245, TMEM256, TMEM37, TMEM59, TMEM86B, TMT1A, TMUB2, TNRC6A, TNS3, TOB1, TP53INP2, TPR, TRAFD1, TRANK1,
TRIM14, TRIM24, TRIM26, TRIM31, TRIM4, TRIM66, TROAP, TSC1, TSC22D1, TSC22D3, TSKU, TSPAN31, TTC3, TTC38, TTC39C, TTF2, TTR, TUBG2, TUT4, TUT7, TXNDC11, UBE2H, UBE2Z, UBE3B, UBE4A,
UCN2, UCN3, UGDH, UGT2A3, UGT2B15, UGT2B4, UGT2B7, UNC13B, UNC13C, UQCRHL, USF3, USH1C, USP24, USP30, VCAN, VIL1, VMA22, VPS11, VPS33A, VPS39, VSIR, VSNL1, VWA7, WBP1, WBP1L,
WDR26, WDR37, WDR59, WDR91, XPC, YIPF3, YPEL3, ZBTB38, ZC3H11A, ZC3H12D, ZC3H7A, ZC3HAV1, ZER1, ZFP36, ZFYVE1, ZFYVE19, ZHX1, ZKSCAN1, ZNF114, ZNF189, ZNF226, ZNF318, ZNF367, ZNF415, ZNF483,
ZNF552, ZNF618, ZNF76, ZSCAN2, ZSCAN30, ZSWIM8

Down-regulated or lower (1518):
AARS1, AARSD1, AATF, ABCB1, ABCC1, ABCC4, ABCE1, ABCF2, ABLIM1, ABLIM3, ABTB2, ACOD1, ACOT7, ACSL1, ACSL3, ACSL4, ACTN1, ACTR2, ACTR3, ACVR1B, ADAM17, ADAM23, ADAM28, ADAM9, ADAMTS1,
ADAMTS12, ADAMTS5, ADAMTS9, ADAT2, ADCY7, ADGRA3, ADGRE5, ADGRF4, ADISSP, ADM2, ADO, ADORA2A, ADORA2B, ADPRH, ADSL, ADSS2, AEN, AFAP1, AFAP1L1, AGFG1, AGO2, AGPAT5, AGPS, AGTRAP, AHCY,
AHR, AIMP2, AK8, AKIRIN1, AKNA, AKR1B1, ALDH1B1, ALDH1L2, ALG3, ALYREF, AMIGO2, AMIGO3, AMOTL2, AMPD3, ANGEL1, ANGPTL2, ANGPTL4, ANKRD1, ANKRD16, ANP32A, ANP32B, ANTXR2, ANXA3, AP1M2, AP1S2,
AP1S3, APEX1, APOL6, AREG, ARF3, ARFGEF3, ARHGAP29, ARHGAP9, ARHGEF2, ARHGEF35, ARIH2, ARL8B, ARMC10, ARMC6, ARPC5, ARPC5L, ARRDC3, ARSJ, ARVCF, ASAP1, ASAP2, ASCC3, ASNS, ASPH, ASPNAT,
ATAD3A, ATAD5, ATF3, ATF4, ATIC, ATL3, ATP11A, ATP13A3, ATP2B4, ATP2C1, ATP5MC1, AZIN1, B3GALNT1, B3GALNT2, B3GNT5, B4GALNT3, B4GALT1, B4GALT2, BACH2, BAG2, BAIAP2L1, BARD1, BATF, BAZ1A, BAZ1B,
BCAT1, BCL2L1, BEND3, BEST1, BHLHA15, BHLHE40, BHLHE41, BICC1, BLMH, BLTP3A, BMAL2, BMP4, BMP8B, BMPER, BNIP3, BNIP5, BOD1, BRCA1, BRIP1, BTG3, BUB3, BUD23, BYSL, BZW1, C11orf58,
C1GALT1, C1orf198, C1QBP, C1S, C3orf52, C4orf46, C6orf132, C8orf33, C9orf40, CACNB1, CALD1, CAMSAP2, CANX, CAPN2, CARS1, CARS2, CAV1, CAVIN2, CBFB, CBX1, CBX2, CBX3, CC2D2A, CCDC137, CCDC47,
CCDC50, CCDC71L, CCDC80, CCDC86, CCL20, CCN2, CCND1, CCND3, CCNE1, CCNE2, CCNJ, CCR6, CCT2, CCT3, CCT5, CCT7, CD44, CD47, CDC25A, CDC37, CDC42EP1, CDC42EP3, CDC42SE1, CDC45, CDC6,
CDCA4, CDCA5, CDCA7, CDCA7L, CDH2, CDK4, CDKN2B, CDT1, CDV3, CDYL2, CEBPD, CEBPG, CELSR1, CELSR2, CEMIP2, CENPM, CENPN, CENPV, CENPX, CEP250, CER1, CERS6, CFAP96, CFAP97, CFH,
CFL2, CHAC1, CHAC2, CHAF1A, CHAF1B, CHCHD3, CHEK1, CHIC2, CHML, CHN1, CHORDC1, CHRAC1, CHRNA5, CHST10, CHST11, CHST3, CKAP4, CKLF, CLCN4, CLDN1, CLIC4, CLN6, CLSPN, CLTA, CLTB,
CMTM3, CNBP, CNDP2, CNIH1, CNIH3, CNKSR2, CNN1, CNNM1, COA7, COASY, COCH, COLGALT1, COPRS, CORO1C, COTL1, CPA4, CPOX, CRABP2, CREB5, CSE1L, CSF1, CSF2, CSF3, CSGALNACT2, CSNK1A1,
CSRP1, CSRP2, CTAGE8, CTPS1, CTSC, CXCL1, CXCL2, CXCL3, CXCL5, CXCL6, CXCL8, CXCR4, CXXC1, CYCS, CYRIB, DAAM1, DARS2, DAXX, DAZAP1, DBNDD1, DCBLD1, DCBLD2, DCLRE1B, DCTPP1, DCUN1D4,
DCUN1D5, DDIAS, DDIT4, DDX10, DDX11, DDX18, DDX46, DDX47, DDX56, DEK, DENND11, DENND2A, DENND2B, DENR, DEPTOR, DESI2, DFFA, DGKH, DHCR7, DHX33, DHX36, DHX37, DIAPH3, DIMT1, DKC1,
DLAT, DLC1, DNA2, DNAAF5, DNAH5, DNAJA3, DNAJB9, DNAJC10, DNAJC25-GNG10, DNAJC5, DNAJC9, DNMT1, DOK3, DOK7, DONSON, DPH2, DPY19L1, DPYSL2, DR1, DRAM1, DSCC1, DSE, DSG2, DTD1, DTL,
DTWD1, DTX3L, DUSP5, DUSP6, DUSP8, DUT, DYNC2I2, E2F1, E2F2, E2F3, E2F4, E2F7, E2F8, EBNA1BP2, ECPAS, EDEM1, EDN1, EEF1A2, EEF1AKMT4, EEF2K, EFEMP1, EFHD2, EFNA5, EFTUD2, EGLN3,
EHD4, EHF, EIF1, EIF1AX, EIF2B3, EIF2S1, EIF2S2, EIF3A, EIF3B, EIF3C, EIF3J, EIF3M, EIF4E, EIF4EBP1, EIF4G1, EIF4G2, EIF4H, EIF5AL1, EIF6, ELAVL1, ELOVL5, EMB, EMC1, EMG1, ENAH,
ENC1, ENO1, ENO2, ENOPH1, ENSA, ENTR1, EPAS1, EPHA2, EPHA5, EPRS1, ERC2, EREG, ERN1, ERO1A, ERRFI1, ESAM, ESCO2, ESYT1, ETF1, ETS1, ETV1, ETV4, ETV5, ETV6, EVA1A,
EWSR1, EXO1, EXOSC2, EXOSC3, EXOSC5, EXT1, EZH2, F3, FABP5, FAH, FAM111A, FAM111B, FAM135A, FAM156A, FAM219A, FAM234B, FAM89A, FANCB, FANCG, FANCI, FARSB, FASTKD4, FAT3, FBL, FBN2,
FBXO45, FBXO5, FDPS, FEN1, FGF13, FHL2, FIGNL1, FIRRM, FKBP1A, FKBP4, FKBP5, FLAD1, FLOT1, FLRT1, FLRT3, FLT1, FNDC3B, FOS, FOSL1, FOXO3, FRMD3, FRMD6, FSTL1, FTSJ1, FUS,
FUT4, FXN, G3BP1, GABPB1, GAD1, GADD45A, GALNT10, GALNT15, GAR1, GARS1, GART, GASK1B, GATAD2A, GBE1, GBP1, GCLM, GCSH, GDAP1, GDF15, GEMIN4, GEMIN5, GFM1, GFOD1, GFRA1, GGCT,
GHITM, GINS1, GINS2, GINS4, GJA1, GJD3, GLIPR1, GLIPR2, GLIS3, GLO1, GLRX, GLRX2, GLS2, GMPS, GNA13, GNAI3, GNB4, GNL3, GNL3L, GNPDA1, GOLT1B, GOPC, GOT2, GPAM, GPAT3,
GPATCH4, GPC4, GPD2, GPN3, GPR180, GPR3, GPR37, GPRIN1, GPT2, GRB10, GRIA3, GRK3, GRPEL2, GRWD1, GSPT1, GTF3A, GTF3C4, GTPBP1, GTPBP2, GTPBP3, GYG1, GYS1, GZMM, H2AZ1, HACD1,
HAS2, HAS3, HAUS2, HAUS6, HAUS7, HAX1, HBS1L, HCAR1, HCAR2, HCAR3, HCCS, HCN4, HDAC4, HDAC9, HDGF, HDHD5, HEATR1, HEG1, HELLS, HIF1A, HIGD1A, HILPDA, HIVEP1, HIVEP2, HKDC1,
HMGA1, HMGA2, HMGB1, HNF4G, HNRNPA1, HNRNPA3, HNRNPAB, HNRNPD, HNRNPF, HNRNPR, HNRNPU, HOMER2, HOXA11, HRURF, HS2ST1, HS6ST2, HSD17B12, HSP90AB1, HSPA13, HSPA5, HSPA9, HSPB8, HSPD1, HSPE1, HSPH1,
HYOU1, IARS1, ICAM1, ICMT, ID1, IDH3A, IDS, IER3, IFITM3, IFNAR2, IFNGR1, IFRD1, IFRD2, IGF2BP1, IGFBP3, IKBIP, IKBKE, IL15RA, IL18, IL1RAP, IL31RA, IL4R, IL6, IL6ST, IL7R,
ILF3, IMP4, IMPDH1, IMPDH2, INAVA, INHBA, INHBB, INHBE, INSIG2, IPO4, IPO5, IPO7, IQCB1, IRF1, ISG20L2, ISM1, ITGA2, ITGA5, ITGA6, ITGAV, ITGB6, ITPA, ITPR3, ITPRIP, ITPRIPL1,
ITPRIPL2, JAG1, JCAD, JDP2, JPH2, JUN, KATNB1, KATNBL1, KCNG3, KCNH8, KCNT2, KCTD5, KDM2B, KDM7A, KDSR, KIAA1549, KIF21B, KIF2A, KIRREL1, KITLG, KLF11, KLF4, KLF6, KLHDC7B, KLHL23,
KLHL29, KLHL5, KMO, KNOP1, KPNB1, KRT17, KRT18, KRT8, KRT80, KRTAP2-3, L3HYPDH, LAMB1, LAPTM4B, LARP1, LARP6, LARS1, LAYN, LBP, LCLAT1, LDLR, LEPROTL1, LIF, LIMA1, LIMK1, LIMK2,
LIMS1, LIN28B, LIPG, LMCD1, LMNB1, LNPK, LOC102724560, LOC107987479, LONP1, LONRF1, LONRF3, LOX, LOXL2, LPCAT1, LPP, LRIF1, LRP11, LRP12, LRP8, LRPPRC, LRR1, LRRC20, LRRC59, LRRC8B, LSG1,
LSM6, LTN1, LUZP1, LYAR, MAD2L2, MAFF, MAGEB2, MAK16, MAL2, MAN2A1, MAP1B, MAP3K20, MAP3K6, MAP3K7CL, MAP3K8, MAP7D2, MAPK11, MAPK8IP1, MAPKAPK3, MAPRE1, MARS1, MARS2, MAST2, MATN3, MATR3,
MBNL1, MBNL2, MCC, MCL1, MCM10, MCM3, MCM4, MCM5, MCM6, MCM7, MCM8, MCMBP, MCTP1, MDN1, MEST, METAP2, METTL1, METTL8, MEX3A, MFHAS1, MGAM, MGAT4A, MGLL, MICAL2, MIMS1,
MIOS, MIS18A, MLLT11, MMD, MMGT1, MMP24, MMS22L, MOCOS, MRAS, MRM1, MRPL12, MRPL37, MRPL42, MRPS2, MRPS24, MRPS30, MRTO4, MSANTD3, MSH2, MSH6, MSI2, MTAP, MTFP1, MTHFD1, MTHFD1L,
MTHFD2, MTHFD2L, MTMR2, MUC1, MYBBP1A, MYBL2, MYC, MYCN, MYH9, MYLK, MYO18B, MYO19, MYO1B, NAA15, NAA25, NAA50, NABP1, NAMPT, NANP, NAP1L1, NARS1, NAT10, NAV3, NCAPD3, NCAPG2,
NCF2, NCLN, NCOA7, NCR3LG1, NCS1, NDC1, NDFIP2, NDUFAF4, NEDD1, NEIL2, NELFCD, NEMP1, NES, NETO2, NEURL3, NEXN, NFE2L1, NFE2L3, NFKB1, NFKBIZ, NHP2, NIBAN1, NIFK, NIN, NIP7,
NLE1, NLN, NME1, NME2, NNMT, NOC2L, NOC3L, NOL6, NOLC1, NOM1, NONO, NOP14, NOP16, NOP2, NOP56, NOP58, NOTCH2, NPM1, NPM3, NPPB, NPR2, NPTN, NR1D2, NR2C2AP, NRCAM,
NSUN2, NT5C1B-RDH14, NTMT1, NUAK1, NUAK2, NUDC, NUDCD1, NUDT21, NUDT3, NUP153, NUP155, NUP160, NUP188, NUP205, NUP43, NUP58, NUP62, NXT1, OAS3, OGFOD1, OGFRL1, OLR1, ONECUT2, OR2H1, OSBPL10,
OSBPL3, OSGIN2, OSMR, OTUD4, OTUD6B, P2RY1, P3H2, P4HA2, PA2G4, PABPC1L, PAG1, PAICS, PAK1IP1, PALM2AKAP2, PANX1, PAPPA, PAQR4, PARP1, PARP12, PCBP4, PCDHB11, PCDHB16, PCGF5, PCGF6, PCK2,
PCNA, PCOLCE2, PCSK6, PDAP1, PDCD11, PDCD2, PDCD2L, PDE4C, PDGFB, PDGFC, PDLIM3, PDPK1, PDSS1, PEA15, PES1, PFAS, PFDN2, PFKFB3, PFKM, PFN2, PGAM4, PGAM5, PGCKA1, PGK1, PHB1,
PHC2, PHGDH, PHLDA2, PHTF2, PIGW, PIM2, PITPNB, PITRM1, PKIB, PKM, PKN2, PKP2, PLAC8, PLAUR, PLCE1, PLEKHG1, PLIN1, PLIN4, PLK3, PLOD2, PLSCR1, PM20D2, PNKD, PNMA2, PNN,
PNO1, PNPT1, PODN, PODXL2, POGK, POGLUT3, POLA1, POLD2, POLD3, POLE, POLE2, POLR1A, POLR1B, POLR1E, POLR1F, POLR1G, POLR2I, POLR3E, POLR3G, POLR3K, POMT2, POP7, POTEJ, POU2F1, POU2F2,
PPA1, PPAN-P2RY11, PPARG, PPARGC1B, PPIF, PPM1G, PPP1CC, PPP1R15A, PPP1R1A, PPP2CB, PPP3CA, PPRC1, PPTC7, PPY, PRDM8, PRELID1, PRELID3A, PRELID3B, PRIM1, PRKAA2, PRKCE, PRKCSH, PRKD3, PRKDC, PRMT1,
PRMT3, PRMT5, PRNP, PROM1, PROSER1, PROSER2, PROX1, PRPF19, PRPS1L1, PSAT1, PSMC3, PSMC3IP, PSMD2, PSME3, PSMG1, PSPH, PTBP1, PTDSS1, PTGES3, PTGFRN, PTGS2, PTMA, PTPN11, PTPRB, PTPRG,
PTPRK, PTPRR, PTPRU, PTX3, PUS1, PUS7, PVR, PWP2, PXK, PYCR1, PYDC1, QDPR, QSER1, QSOX2, QTRT2, RAB27A, RAB27B, RAB32, RAB3B, RAB5IF, RAB6B, RAB8B, RAD18, RAD23B, RAD51,
RAD51AP1, RAI14, RAN, RANBP1, RASAL2, RASEF, RASGRP1, RASSF9, RBL1, RBM17, RBM19, RBM34, RBMS1, RBMS3, RCAN1, RCC1, RCC2, RCN1, RDH13, RELT, REXO2, RFC2, RFC3, RFC4, RFPL4B,
RFTN1, RFWD3, RGS17, RHBDF2, RHEB, RHEBL1, RHOQ, RIMKLA, RIN2, RIOX2, RIPK2, RLIG1, RMI2, RNASE1, RNASEH1, RNASEH2A, RNASEH2B, RND3, RNF121, RNF144B, RNF149, RNF183, RNF19B, RNF223, RNF24,
RNF41, RNPS1, RORA, RPE, RPF2, RPIA, RPL7L1, RPS6KL1, RRAGD, RRAS2, RRM1, RRM2, RRP12, RRP15, RRP1B, RRP7A, RRP9, RRS1, RSL1D1, RSL24D1, RSU1, RTN4R, RUNX1, RUVBL1, RUVBL2,
S100P, SAA4, SACS, SAMD1, SAMD4A, SAMD5, SARS1, SASS6, SCD, SCLY, SCN3A, SCN9A, SCO1, SDC4, SEC14L3, SEC61G, SEC63, SEH1L, SEL1L3, SELENOF, SELENOI, SEMA4B, SERBP1, SERPINB2, SERPINB8,
SERPINE1, SERPINE2, SERPINH1, SESN2, SET, SETD7, SF3B3, SFPQ, SGK1, SGTA, SH2B3, SH2D5, SH3BP2, SH3PXD2B, SH3RF1, SHC1, SHCBP1, SHMT2, SIGMAR1, SINHCAF, SIX1, SKA1, SLAIN2, SLBP, SLC10A4,
SLC11A2, SLC15A4, SLC16A1, SLC16A12, SLC16A7, SLC19A1, SLC1A3, SLC1A4, SLC1A5, SLC1A7, SLC20A1, SLC22A15, SLC25A15, SLC25A19, SLC25A21, SLC25A24, SLC25A25, SLC25A32, SLC25A37, SLC29A1, SLC2A1, SLC31A1, SLC35F6, SLC38A1, SLC38A2,
SLC38A6, SLC39A8, SLC3A2, SLC43A3, SLC45A4, SLC4A7, SLC5A6, SLC6A14, SLC6A9, SLC71A2, SLC7A1, SLC7A11, SLC7A5, SLF1, SMAD1, SMAD3, SMAD5, SMAD6, SMARCC1, SMIM13, SMIM15, SMOX, SMYD2, SMYD5, SNAPC1,
SNRPA1, SNU13, SNX10, SOAT1, SOCS3, SOCS4, SOD2, SOX9, SPCS3, SPG21, SPIRE1, SPRED1, SPRED2, SPRY1, SPRY2, SPRY4, SPTBN1, SPTBN2, SPX, SQOR, SRFBP1, SRMS, SRPK1, SRPRB, SRSF1,
SRSF3, SRSF7, SSH1, SSPN, SSR3, SSRP1, ST3GAL1, ST3GAL6, STAT1, STAT3, STC1, STC2, STEAP1B, STEAP3, STK17A, STK38L, STK39, STOM, STRIP2, STT3B, SUV39H2, SV2A, SVIL, SWAP70, SYNM,
TAC4, TAF13, TAF1A, TAGLN, TAGLN2, TANC1, TANGO6, TARS1, TBC1D2B, TBL1XR1, TBX15, TCEA1, TCF19, TCHP, TCIM, TCOF1, TCP1, TDO2, TEAD4, TERT, TES, TET3, TEX15, TEX30, TFAM,
TFAP4, TFDP1, TFE3, TFRC, TGFB2, TGFB3, TGM2, THBS1, TICRR, TIFA, TIMM10, TIMM17A, TIMM44, TIMM50, TIMM8A, TIMP3, TIPIN, TJP2, TKT, TLCD3A, TLE1, TM4SF19, TM9SF3, TMA16, TMC7,
TMED5, TMEM109, TMEM14B, TMEM156, TMEM158, TMEM164, TMEM165, TMEM185B, TMEM201, TMEM267, TMEM268, TMEM33, TMEM43, TMEM87B, TMEM9, TMPO, TMSB4X, TMX1, TMX3, TNFAIP2, TNFAIP3, TNFAIP8, TNFRSF10A, TNFRSF10B, TNFRSF10D,
TNFRSF12A, TNFRSF1A, TNFRSF21, TNIP3, TNNC1, TNPO1, TOMM20, TOMM34, TOMM40, TOP3A, TOX3, TP53BP2, TPBG, TPD52, TPI1, TPM3, TPM4, TPP2, TRAF1, TRAM1, TRAP1, TRDMT1, TRERF1, TREX2, TRHDE,
TRIB1, TRIB3, TRIM44, TRIM8, TRIM9, TRIO, TRIP13, TRMT11, TRMT6, TRMT61A, TRPM2, TSEN15, TSPAN14, TSPAN15, TSPAN2, TSPAN5, TSR1, TTL, TTLL12, TUBA1B, TUBB2A, TUBB2B, TUBB3, TUBB6, TUBE1,
TWNK, TXN2, TXNL4A, TYMS, U2AF1, U2SURP, UBA2, UBA6, UBASH3B, UBE2D2, UBE2D3, UBE2E3, UBE2G2, UBE2M, UBE3C, UBIAD1, UBQLN1, UCHL5, UCK2, UHRF1, ULBP1, UNG, UPK1B, UPP1, URB1,
URB2, USP1, USP32, USP36, USP40, USP48, UTP14A, UTP18, UTP20, UTP4, VARS1, VCL, VEGFA, VIM, VKORC1L1, VLDLR, VMA21, VOPP1, VSIG2, WARS1, WBP11, WDHD1, WDR1, WDR3, WDR35,
WDR36, WDR4, WDR43, WDR46, WDR5, WDR74, WDR76, WDR77, WFDC3, WWC1, WWC3, XBP1, XPO4, XPO5, XPO6, XPOT, XRCC2, YARS1, YBX1, YBX3, YES1, YRDC, YWHAB, YWHAE, YWHAG,
ZBTB21, ZC3H12A, ZC3HAV1L, ZEB2, ZFP36L1, ZMPSTE24, ZMYND19, ZNF121, ZNF202, ZNF215, ZNF367, ZNF532, ZNF697, ZNF770, ZNHIT6, ZP4, ZWINT, ZYX
